Organism: Homo sapiens
Source: Enrichr library LINCS L1000 Chem Pert
Set type: genes differentially expressed after treatment with a drug or compound
Resource: https://clue.io/

Up-regulated or higher (131):
- AASS (aminoadipate-semialdehyde synthase)
- ABAT (4-aminobutyrate aminotransferase)
- ABCA1 (ATP binding cassette subfamily A member 1)
- ACOX1 (acyl-CoA oxidase 1)
- AGRN (agrin)
- AKAP9 (A-kinase anchoring protein 9)
- ALDOB (aldolase, fructose-bisphosphate B)
- AMT (aminomethyltransferase)
- AMZ2 (archaelysin family metallopeptidase 2)
- ANKRD12 (ankyrin repeat domain 12)
- ANP32A (acidic nuclear phosphoprotein 32 family member A)
- ANXA11 (annexin A11)
- APEH (acylaminoacyl-peptide hydrolase)
- APOE (apolipoprotein E)
- ARHGEF2 (Rho/Rac guanine nucleotide exchange factor 2)
- ASAH1 (N-acylsphingosine amidohydrolase 1)
- ASIC2 (acid sensing ion channel subunit 2)
- ATP8A1 (ATPase phospholipid transporting 8A1)
- B9D2 (B9 domain containing 2)
- BAP1 (BRCA1 associated deubiquitinase 1)
- BFAR (bifunctional apoptosis regulator)
- BGN (biglycan)
- BNC2 (basonuclin zinc finger protein 2)
- C11ORF48
- CANT1 (calcium activated nucleotidase 1)
- CAPN11 (calpain 11)
- CASKIN2 (CASK interacting protein 2)
- CCDC144A (coiled-coil domain containing 144A)
- CCNA2 (cyclin A2)
- CD4 (CD4 molecule)
- CD81 (CD81 molecule)
- CDH15 (cadherin 15)
- CDHR1 (cadherin related family member 1)
- CEP170 (centrosomal protein 170)
- CEP97 (centrosomal protein 97)
- CFH (complement factor H)
- CHD5 (chromodomain helicase DNA binding protein 5)
- CIZ1 (CDKN1A interacting zinc finger protein 1)
- CLN3 (CLN3 lysosomal/endosomal transmembrane protein, battenin)
- CNMD (chondromodulin)
- COQ8A (coenzyme Q8A)
- CREBL2 (cAMP responsive element binding protein like 2)
- CTBS (chitobiase)
- DBH (dopamine beta-hydroxylase)
- DDX18 (DEAD-box helicase 18)
- DERA (deoxyribose-phosphate aldolase)
- DRAM1 (DNA damage regulated autophagy modulator 1)
- DTL (denticleless E3 ubiquitin protein ligase adapter)
- DTNA (dystrobrevin alpha)
- DYNC1LI1 (dynein cytoplasmic 1 light intermediate chain 1)
- DYNLL1 (dynein light chain LC8-type 1)
- EDDM3B (epididymal protein 3B)
- EDEM3 (ER degradation enhancing alpha-mannosidase like protein 3)
- EGOT (eosinophil granule ontogeny transcript)
- EP300 (EP300 lysine acetyltransferase)
- EPS8 (EGFR pathway substrate 8, signaling adaptor)
- ERG (ETS transcription factor ERG)
- ERGIC3 (ERGIC and golgi 3)
- ERLIN1 (ER lipid raft associated 1)
- ESD (esterase D)
- ETV2 (ETS variant transcription factor 2)
- EVC (EvC ciliary complex subunit 1)
- F13B (coagulation factor XIII B chain)
- FAM234B (family with sequence similarity 234 member B)
- FAM50A (family with sequence similarity 50 member A)
- FH (fumarate hydratase)
- FOXG1 (forkhead box G1)
- GADD45A (growth arrest and DNA damage inducible alpha)
- GAPDH (glyceraldehyde-3-phosphate dehydrogenase)
- GLI2 (GLI family zinc finger 2)
- H2AC11 (H2A clustered histone 11)
- HAVCR1 (hepatitis A virus cellular receptor 1)
- HAX1 (HCLS1 associated protein X-1)
- HBB (hemoglobin subunit beta)
- HDC (histidine decarboxylase)
- HNRNPA3 (heterogeneous nuclear ribonucleoprotein A3)
- HOXD9 (homeobox D9)
- HSPH1 (heat shock protein family H (Hsp110) member 1)
- HUS1 (HUS1 checkpoint clamp component)
- ICAM3 (intercellular adhesion molecule 3)
- IQGAP1 (IQ motif containing GTPase activating protein 1)
- ITGA5 (integrin subunit alpha 5)
- ITGA6 (integrin subunit alpha 6)
- ITGB3 (integrin subunit beta 3)
- JUN (Jun proto-oncogene, AP-1 transcription factor subunit)
- KAT7 (lysine acetyltransferase 7)
- LOXL1 (lysyl oxidase like 1)
- LRFN4 (leucine rich repeat and fibronectin type III domain containing 4)
- LYRM1 (LYR motif containing 1)
- MAIP1 (matrix AAA peptidase interacting protein 1)
- MBNL1 (muscleblind like splicing regulator 1)
- MLNR (motilin receptor)
- MPC2 (mitochondrial pyruvate carrier 2)
- MYLK (myosin light chain kinase)
- NPBWR2 (neuropeptides B and W receptor 2)
- NQO2 (N-ribosyldihydronicotinamide:quinone dehydrogenase 2)
- NR2F6 (nuclear receptor subfamily 2 group F member 6)
- OR1D2 (olfactory receptor family 1 subfamily D member 2)
- P4HTM (prolyl 4-hydroxylase, transmembrane)
- PATJ (PATJ crumbs cell polarity complex component)
- PKP3 (plakophilin 3)
- PLS1 (plastin 1)
- PMP22 (peripheral myelin protein 22)
- PMPCA (peptidase, mitochondrial processing subunit alpha)
- PODNL1 (podocan like 1)
- POLD4 (DNA polymerase delta 4, accessory subunit)
- POU5F1P4 (POU class 5 homeobox 1 pseudogene 4)
- PPP1R14B (protein phosphatase 1 regulatory inhibitor subunit 14B)
- PRKAR1A (protein kinase cAMP-dependent type I regulatory subunit alpha)
- PTK2B (protein tyrosine kinase 2 beta)
- RABL6 (RAB, member RAS oncogene family like 6)
- RBMS1 (RNA binding motif single stranded interacting protein 1)
- RETREG2 (reticulophagy regulator family member 2)
- RNMT (RNA guanine-7 methyltransferase)
- SLC2A6 (solute carrier family 2 member 6)
- SLC35F6 (solute carrier family 35 member F6)
- SMC1A (structural maintenance of chromosomes 1A)
- SOX11 (SRY-box transcription factor 11)
- SPACA9 (sperm acrosome associated 9)
- SPDL1 (spindle apparatus coiled-coil protein 1)
- ST3GAL6 (ST3 beta-galactoside alpha-2,3-sialyltransferase 6)
- STK10 (serine/threonine kinase 10)
- STK25 (serine/threonine kinase 25)
- TALDO1 (transaldolase 1)
- TANC2 (tetratricopeptide repeat, ankyrin repeat and coiled-coil containing 2)
- TBC1D1 (TBC1 domain family member 1)
- TBKBP1 (TBK1 binding protein 1)
- TBP (TATA-box binding protein)
- TEX41 (testis expressed 41)
- TMEM258 (transmembrane protein 258)
- TP53 (tumor protein p53)

Down-regulated or lower (93):
- CCDC30 (coiled-coil domain containing 30)
- MTCL1 (microtubule crosslinking factor 1)
- KYAT3 (kynurenine aminotransferase 3)
- TRAPPC6A (trafficking protein particle complex subunit 6A)
- CD320 (CD320 molecule)
- CETN3 (centrin 3)
- SMNDC1 (survival motor neuron domain containing 1)
- HSPA1A (heat shock protein family A (Hsp70) member 1A)
- IFT122 (intraflagellar transport 122)
- ENPP1 (ectonucleotide pyrophosphatase/phosphodiesterase 1)
- GNA11 (G protein subunit alpha 11)
- PRKACA (protein kinase cAMP-activated catalytic subunit alpha)
- CLEC1B (C-type lectin domain family 1 member B)
- ZSCAN5A (zinc finger and SCAN domain containing 5A)
- ERBB2 (erb-b2 receptor tyrosine kinase 2)
- AKT1 (AKT serine/threonine kinase 1)
- CRCT1 (cysteine rich C-terminal 1)
- GPER1 (G protein-coupled estrogen receptor 1)
- PGRMC1 (progesterone receptor membrane component 1)
- CDC14B (cell division cycle 14B)
- APOOL (apolipoprotein O like)
- CD3E (CD3 epsilon subunit of T-cell receptor complex)
- JADE2 (jade family PHD finger 2)
- KCNJ14 (potassium inwardly rectifying channel subfamily J member 14)
- TRAPPC13 (trafficking protein particle complex subunit 13)
- CDHR5 (cadherin related family member 5)
- CCDC33 (coiled-coil domain containing 33)
- GPR135 (G protein-coupled receptor 135)
- PPP1R7 (protein phosphatase 1 regulatory subunit 7)
- ALDH7A1 (aldehyde dehydrogenase 7 family member A1)
- KCNK15 (potassium two pore domain channel subfamily K member 15)
- KAZALD1 (Kazal type serine peptidase inhibitor domain 1)
- POU4F3 (POU class 4 homeobox 3)
- IL1R1 (interleukin 1 receptor type 1)
- ZSWIM1 (zinc finger SWIM-type containing 1)
- GPR161 (G protein-coupled receptor 161)
- GABRA4 (gamma-aminobutyric acid type A receptor subunit alpha4)
- NUP210 (nucleoporin 210)
- DUSP3 (dual specificity phosphatase 3)
- APAF1 (apoptotic peptidase activating factor 1)
- MSH6 (mutS homolog 6)
- FTSJ1 (FtsJ RNA 2'-O-methyltransferase 1)
- EIF3G (eukaryotic translation initiation factor 3 subunit G)
- ATP2A3 (ATPase sarcoplasmic/endoplasmic reticulum Ca2+ transporting 3)
- TMEM230 (transmembrane protein 230)
- NRG1 (neuregulin 1)
- AFF1 (ALF transcription elongation factor 1)
- YRDC (yrdC N6-threonylcarbamoyltransferase domain containing)
- CNOT4 (CCR4-NOT transcription complex subunit 4)
- KCNJ13 (potassium inwardly rectifying channel subfamily J member 13)
- CACNB1 (calcium voltage-gated channel auxiliary subunit beta 1)
- ATG2B (autophagy related 2B)
- CSGALNACT2 (chondroitin sulfate N-acetylgalactosaminyltransferase 2)
- SEC61A2 (SEC61 translocon subunit alpha 2)
- ITGB4 (integrin subunit beta 4)
- ASS1 (argininosuccinate synthase 1)
- NPAS2 (neuronal PAS domain protein 2)
- IGSF3 (immunoglobulin superfamily member 3)
- SPAG7 (sperm associated antigen 7)
- HLA-DRA (major histocompatibility complex, class II, DR alpha)
- ARF1 (ARF GTPase 1)
- CDC42 (cell division cycle 42)
- CD164 (CD164 molecule)
- GMFB (glia maturation factor beta)
- ALDH9A1 (aldehyde dehydrogenase 9 family member A1)
- MMP1 (matrix metallopeptidase 1)
- CACNG2 (calcium voltage-gated channel auxiliary subunit gamma 2)
- SNTB2 (syntrophin beta 2)
- DICER1 (dicer 1, ribonuclease III)
- BAZ2A (bromodomain adjacent to zinc finger domain 2A)
- ZSCAN18 (zinc finger and SCAN domain containing 18)
- CMA1 (chymase 1)
- EIF4EBP1 (eukaryotic translation initiation factor 4E binding protein 1)
- CDKN2D (cyclin dependent kinase inhibitor 2D)
- GUCY1A2 (guanylate cyclase 1 soluble subunit alpha 2)
- CLINT1 (clathrin interactor 1)
- ELAVL1 (ELAV like RNA binding protein 1)
- DCP1A (decapping mRNA 1A)
- COPB2 (coat protein complex I subunit beta 2)
- LSR (lipolysis stimulated lipoprotein receptor)
- AOX1 (aldehyde oxidase 1)
- AGK (acylglycerol kinase)
- BCAT1 (branched chain amino acid transaminase 1)
- DDR2 (discoidin domain receptor tyrosine kinase 2)
- CDH6 (cadherin 6)
- GABRR2 (gamma-aminobutyric acid type A receptor subunit rho2)
- PRAMEF11 (PRAME family member 11)
- ZSCAN2 (zinc finger and SCAN domain containing 2)
- FBXO11 (F-box protein 11)
- ALDOA (aldolase, fructose-bisphosphate A)
- MAGI1 (membrane associated guanylate kinase, WW and PDZ domain containing 1)
- CCDC40 (coiled-coil domain 40 molecular ruler complex subunit)
- IKBKB (inhibitor of nuclear factor kappa B kinase subunit beta)

Set: CPC012 VCAP 24H-BRD-A63583287-10.0
